Gene set: LJP008 A549 24H-AZ20-3.33
Species: Homo sapiens
Database: Enrichr library LINCS L1000 Chem Pert
Set type: genes differentially expressed after treatment with a drug or compound
Resource: https://clue.io/

Up-regulated or higher (35):
- ABCC3 (ATP binding cassette subfamily C member 3)
- ADAMTS5 (ADAM metallopeptidase with thrombospondin type 1 motif 5)
- AMIGO2 (adhesion molecule with Ig like domain 2)
- BLNK (B cell linker)
- CBLB (Cbl proto-oncogene B)
- CDKN1A (cyclin dependent kinase inhibitor 1A)
- CELF2 (CUGBP Elav-like family member 2)
- CX3CR1 (C-X3-C motif chemokine receptor 1)
- DUSP1 (dual specificity phosphatase 1)
- DUSP14 (dual specificity phosphatase 14)
- EFEMP1 (EGF-like fibulin extracellular matrix protein 1)
- EGFR (epidermal growth factor receptor)
- ENPP2 (ectonucleotide pyrophosphatase/phosphodiesterase 2)
- GADD45A (growth arrest and DNA damage inducible alpha)
- GJA1 (gap junction protein alpha 1)
- GSDME (gasdermin E)
- GSTA4 (glutathione S-transferase alpha 4)
- H2BC12L (H2B clustered histone 12 like)
- IFITM1 (interferon induced transmembrane protein 1)
- IFITM2 (interferon induced transmembrane protein 2)
- ITGB2 (integrin subunit beta 2)
- KCNN4 (potassium calcium-activated channel subfamily N member 4)
- KDM5B (lysine demethylase 5B)
- KLK5 (kallikrein related peptidase 5)
- KRT1 (keratin 1)
- MTSS1 (MTSS I-BAR domain containing 1)
- MYO6 (myosin VI)
- NKG7 (natural killer cell granule protein 7)
- PIM1 (Pim-1 proto-oncogene, serine/threonine kinase)
- SESN1 (sestrin 1)
- SYNGR3 (synaptogyrin 3)
- TPM2 (tropomyosin 2)
- TRIM22 (tripartite motif containing 22)
- VEGFC (vascular endothelial growth factor C)
- ZMAT3 (zinc finger matrin-type 3)

Down-regulated or lower (36):
SLC35F2, TCIM, MT1M, BGN, SPC25, RFC5, IFRD2, POLE2, CSE1L, GINS1, ID1, VAV3, EEF1E1, EIF5, ZWILCH, SRSF3, RFC2, CCNA2, SNRPG, XIST, MYBL2, PRIM1, ITM2A, GINS2, OLFM1,
SGK1, OIP5, TFDP1, DSCC1, LUM, CENPN, MCM4, RAD51, ATAD2, MAFB, NUP93
